CPC004 HCC515 24H-betamethasone 17,21-dipropionate-10.0
Homo sapiens, Enrichr library LINCS L1000 Chem Pert

Set type: genes differentially expressed after treatment with a drug or compound
Resource: https://clue.io/

Up-regulated or higher (91):
- ADRA1A (adrenoceptor alpha 1A)
- C1QB (complement C1q B chain)
- ATXN10 (ataxin 10)
- CCDC144A (coiled-coil domain containing 144A)
- DNAJA2 (DnaJ heat shock protein family (Hsp40) member A2)
- ASGR2 (asialoglycoprotein receptor 2)
- HNRNPH2 (heterogeneous nuclear ribonucleoprotein H2)
- DTL (denticleless E3 ubiquitin protein ligase adapter)
- LEPR (leptin receptor)
- CLSTN3 (calsyntenin 3)
- NPHP4 (nephrocystin 4)
- SHTN1 (shootin 1)
- PRCP (prolylcarboxypeptidase)
- ING1 (inhibitor of growth family member 1)
- C1QA (complement C1q A chain)
- IFI44L (interferon induced protein 44 like)
- ADRA2A (adrenoceptor alpha 2A)
- EPS15 (epidermal growth factor receptor pathway substrate 15)
- TMEM267 (transmembrane protein 267)
- BRCA2 (BRCA2 DNA repair associated)
- DPF2 (double PHD fingers 2)
- ABCB6 (ATP binding cassette subfamily B member 6 (LAN blood group))
- EI24 (EI24 autophagy associated transmembrane protein)
- NSDHL (NAD(P) dependent 3-beta-hydroxysteroid dehydrogenase NSDHL)
- MTMR1 (myotubularin related protein 1)
- DECR1 (2,4-dienoyl-CoA reductase 1)
- TRPM3 (transient receptor potential cation channel subfamily M member 3)
- BTF3P11 (basic transcription factor 3 pseudogene 11)
- NFYA (nuclear transcription factor Y subunit alpha)
- CSF2RA (colony stimulating factor 2 receptor subunit alpha)
- LAP3 (leucine aminopeptidase 3)
- IQGAP1 (IQ motif containing GTPase activating protein 1)
- GTF2H2B (general transcription factor IIH subunit 2B (pseudogene))
- ADCY9 (adenylate cyclase 9)
- STUM (stum, mechanosensory transduction mediator homolog)
- TIPARP (TCDD inducible poly(ADP-ribose) polymerase)
- TRIM13 (tripartite motif containing 13)
- LGI1 (leucine rich glioma inactivated 1)
- SGF29 (SAGA complex associated factor 29)
- PRDX1 (peroxiredoxin 1)
- AGO2 (argonaute RISC catalytic component 2)
- CBLL1 (Cbl proto-oncogene like 1)
- BTBD2 (BTB domain containing 2)
- CCKBR (cholecystokinin B receptor)
- CYTH1 (cytohesin 1)
- GPATCH1 (G-patch domain containing 1)
- ACAA2 (acetyl-CoA acyltransferase 2)
- ADRA2B (adrenoceptor alpha 2B)
- FOSL1 (FOS like 1, AP-1 transcription factor subunit)
- EHD2 (EH domain containing 2)
- DPM2 (dolichyl-phosphate mannosyltransferase subunit 2, regulatory)
- LOC100499177
- GNAT1 (G protein subunit alpha transducin 1)
- ETF1 (eukaryotic translation termination factor 1)
- TBC1D1 (TBC1 domain family member 1)
- MAPKBP1 (mitogen-activated protein kinase binding protein 1)
- WIPF2 (WAS/WASL interacting protein family member 2)
- C11orf71 (chromosome 11 open reading frame 71)
- IL16 (interleukin 16)
- ATF4 (activating transcription factor 4)
- ACTL7A (actin like 7A)
- NSUN5 (NOP2/Sun RNA methyltransferase 5)
- BCL6 (BCL6 transcription repressor)
- ABI2 (abl interactor 2)
- APEH (acylaminoacyl-peptide hydrolase)
- ARFIP1 (ARF interacting protein 1)
- SMYD3 (SET and MYND domain containing 3)
- ITPKC (inositol-trisphosphate 3-kinase C)
- FBXO9 (F-box protein 9)
- ITGB4 (integrin subunit beta 4)
- ESR1 (estrogen receptor 1)
- EPS8L1 (EPS8 signaling adaptor L1)
- GNAO1 (G protein subunit alpha o1)
- ARHGEF3 (Rho guanine nucleotide exchange factor 3)
- SPATA6 (spermatogenesis associated 6)
- ATP6V0A1 (ATPase H+ transporting V0 subunit a1)
- NPBWR2 (neuropeptides B and W receptor 2)
- APOBEC3A (apolipoprotein B mRNA editing enzyme catalytic subunit 3A)
- ABHD2 (abhydrolase domain containing 2, acylglycerol lipase)
- INF2 (inverted formin 2)
- CYP1A2 (cytochrome P450 family 1 subfamily A member 2)
- CCL18 (C-C motif chemokine ligand 18)
- COPZ2 (coat protein complex I subunit zeta 2)
- AGER (advanced glycosylation end-product specific receptor)
- EPB41L3 (erythrocyte membrane protein band 4.1 like 3)
- CCNB2 (cyclin B2)
- DKK3 (dickkopf Wnt signaling pathway inhibitor 3)
- PAGR1 (PAXIP1 associated glutamate rich protein 1)
- PRKX (protein kinase cAMP-dependent X-linked catalytic subunit)
- ADH5 (alcohol dehydrogenase 5 (class III), chi polypeptide)
- ASB4 (ankyrin repeat and SOCS box containing 4)

Down-regulated or lower (115):
- CPS1 (carbamoyl-phosphate synthase 1)
- SNHG20 (small nucleolar RNA host gene 20)
- CHRNA4 (cholinergic receptor nicotinic alpha 4 subunit)
- CIB2 (calcium and integrin binding family member 2)
- ATP5MJ (ATP synthase membrane subunit j)
- PIGB (phosphatidylinositol glycan anchor biosynthesis class B)
- DPYD (dihydropyrimidine dehydrogenase)
- CDKN2D (cyclin dependent kinase inhibitor 2D)
- SH3BP5 (SH3 domain binding protein 5)
- COMMD4 (COMM domain containing 4)
- PIK3R3 (phosphoinositide-3-kinase regulatory subunit 3)
- LSR (lipolysis stimulated lipoprotein receptor)
- EVX1 (even-skipped homeobox 1)
- DIAPH1 (diaphanous related formin 1)
- HFE (homeostatic iron regulator)
- ARHGAP35 (Rho GTPase activating protein 35)
- FCER2 (Fc epsilon receptor II)
- IGF2R (insulin like growth factor 2 receptor)
- ST6GALNAC2 (ST6 N-acetylgalactosaminide alpha-2,6-sialyltransferase 2)
- LAMP5 (lysosome associated membrane protein 5)
- GYG2 (glycogenin 2)
- DRAM1 (DNA damage regulated autophagy modulator 1)
- PSMC6 (proteasome 26S subunit, ATPase 6)
- ATP6V1D (ATPase H+ transporting V1 subunit D)
- ASB1 (ankyrin repeat and SOCS box containing 1)
- ABCA5 (ATP binding cassette subfamily A member 5)
- PPWD1 (peptidylprolyl isomerase domain and WD repeat containing 1)
- TMEM97 (transmembrane protein 97)
- BCAT1 (branched chain amino acid transaminase 1)
- MELK (maternal embryonic leucine zipper kinase)
- CLINT1 (clathrin interactor 1)
- ALX3 (ALX homeobox 3)
- RITA1 (RBPJ interacting and tubulin associated 1)
- TCERG1 (transcription elongation regulator 1)
- NPFF (neuropeptide FF-amide peptide precursor)
- TFAP2A (transcription factor AP-2 alpha)
- API5 (apoptosis inhibitor 5)
- RAC2 (Rac family small GTPase 2)
- DPY19L2P2 (DPY19L2 pseudogene 2)
- FUBP1 (far upstream element binding protein 1)
- CALU (calumenin)
- ZNF862 (zinc finger protein 862)
- FDFT1 (farnesyl-diphosphate farnesyltransferase 1)
- CA14 (carbonic anhydrase 14)
- FZD1 (frizzled class receptor 1)
- GAPDH (glyceraldehyde-3-phosphate dehydrogenase)
- HROB (homologous recombination factor with OB-fold)
- ADAMTS7 (ADAM metallopeptidase with thrombospondin type 1 motif 7)
- ARHGEF6 (Rac/Cdc42 guanine nucleotide exchange factor 6)
- RPN1 (ribophorin I)
- PVRIG (PVR related immunoglobulin domain containing)
- BOP1 (BOP1 ribosomal biogenesis factor)
- LINC00574 (long independently transcribed non-coding RNA 574)
- HS3ST1 (heparan sulfate-glucosamine 3-sulfotransferase 1)
- CPNE6 (copine 6)
- ZNF91 (zinc finger protein 91)
- PPID (peptidylprolyl isomerase D)
- CDV3 (CDV3 homolog)
- CYLD (CYLD lysine 63 deubiquitinase)
- ACAP1 (ArfGAP with coiled-coil, ankyrin repeat and PH domains 1)
- XBP1 (X-box binding protein 1)
- LSM14A (LSM14A mRNA processing body assembly factor)
- CCDC33 (coiled-coil domain containing 33)
- PRR5 (proline rich 5)
- ETS2 (ETS proto-oncogene 2, transcription factor)
- CDHR1 (cadherin related family member 1)
- LYRM1 (LYR motif containing 1)
- AICDA (activation induced cytidine deaminase)
- INHBE (inhibin subunit beta E)
- CACNB1 (calcium voltage-gated channel auxiliary subunit beta 1)
- PSME2 (proteasome activator subunit 2)
- DNAJC12 (DnaJ heat shock protein family (Hsp40) member C12)
- AP4S1 (adaptor related protein complex 4 subunit sigma 1)
- CBLB (Cbl proto-oncogene B)
- COL11A1 (collagen type XI alpha 1 chain)
- EHD3 (EH domain containing 3)
- BCLAF1 (BCL2 associated transcription factor 1)
- ABCA6 (ATP binding cassette subfamily A member 6)
- TAOK2 (TAO kinase 2)
- DAXX (death domain associated protein)
- GPR161 (G protein-coupled receptor 161)
- ARF6 (ARF GTPase 6)
- BHLHE40 (basic helix-loop-helix family member e40)
- IQCH (IQ motif containing H)
- ZNF83 (zinc finger protein 83)
- CHD8 (chromodomain helicase DNA binding protein 8)
- ZNF821 (zinc finger protein 821)
- ADAM23 (ADAM metallopeptidase domain 23)
- FGFR2 (fibroblast growth factor receptor 2)
- C2 (complement C2)
- CLN8 (CLN8 transmembrane ER and ERGIC protein)
- BET1 (Bet1 golgi vesicular membrane trafficking protein)
- GPRASP3 (G protein-coupled receptor associated sorting protein family member 3)
- GPATCH3 (G-patch domain containing 3)
- CARMIL1 (capping protein regulator and myosin 1 linker 1)
- MAPKAPK5 (MAPK activated protein kinase 5)
- CCL18 (C-C motif chemokine ligand 18)
- COL10A1 (collagen type X alpha 1 chain)
- PUF60 (poly(U) binding splicing factor 60)
- GFI1B (growth factor independent 1B transcriptional repressor)
- CHRNG (cholinergic receptor nicotinic gamma subunit)
- DEPDC5 (DEP domain containing 5, GATOR1 subcomplex subunit)
- DTNA (dystrobrevin alpha)
- TRAPPC6A (trafficking protein particle complex subunit 6A)
- TRAM1 (translocation associated membrane protein 1)
- EGFR (epidermal growth factor receptor)
- CCDC40 (coiled-coil domain 40 molecular ruler complex subunit)
- CACYBP (calcyclin binding protein)
- DSCR4 (Down syndrome critical region 4)
- HAVCR1 (hepatitis A virus cellular receptor 1)
- COL8A1 (collagen type VIII alpha 1 chain)
- ACYP2 (acylphosphatase 2)
- DHRS2 (dehydrogenase/reductase 2)
- GNPDA1 (glucosamine-6-phosphate deaminase 1)
- SLC37A4 (solute carrier family 37 member 4)
